# GPR151_FBS

Organism: Homo sapiens
Source: Harmonizome dataset LINCS L1000 CMAP Chemical Perturbation Consensus Signatures
Set type: small molecule perturbation
Association: gene-small molecule associations by differential expression of gene following small molecule perturbation
Measurement: gene expression by L1000 assay

Increased expression (7):
- BMP4 (bone morphogenetic protein 4)
- MAMLD1 (mastermind like domain containing 1)
- ADRB2 (adrenoceptor beta 2)
- TIMM22 (translocase of inner mitochondrial membrane 22)
- ARHGAP24 (Rho GTPase activating protein 24)
- ID4 (inhibitor of DNA binding 4)
- PDZD8 (PDZ domain containing 8)

Decreased expression (9):
OXA1L, IARS2, DNAJA3, NRIP1, PPP2R3C, PSMB5, ACAT2, YME1L1, APEX1
